# SR 3335

Organism: Homo sapiens
Source: Harmonizome dataset DeepCoverMOA Drug Mechanisms of Action
Set type: drug perturbation
Association: gene-small molecule associations by differential expression of gene following small molecule perturbation
Measurement: protein expression by mass spectrometry

High expression (99):
ZFAT, KMT2B, KSR2, ADCY10, NR1D2, POLR3H, SYTL3, SCLT1, PTPRU, RAC3, PLK1, LARGE2, TRAIP, ODC1, METTL6, KNSTRN, AXIN2, CTTNBP2, CBY1, PSRC1, VDR, ZDHHC6, CDC20, ABCA13, ZUP1,
ZBTB4, ARMCX5, PRKRIP1, ZNF532, GGCX, P4HA1, ZRANB1, LRP6, PITX1, TYMS, MLF1, FUBP1, TTK, RSL24D1, MACIR, CEP72, AEBP2, SUV39H1, GMNN, DYNLT2B, TEX15, TYRO3, EEF2KMT, CCDC117, PDE9A,
IVNS1ABP, CDKN3, GLUL, KPNA2, LIMK2, MTRF1, DEPDC1, BUB1, RCBTB1, SCD, CDIN1, ZIC2, FAN1, EIF4EBP2, RAD51, MKS1, BFAR, RHOBTB3, NEK2, PHLPP1, ZNF865, SCARA3, ARHGAP11A, ASPM, SHQ1,
APOBEC3D, ARHGAP39, ZNF124, TRIM37, RAB29, MINDY4, CCNDBP1, SLC19A2, SAPCD2, UBE2S, RAD52, UBE3D, NEIL3, DDX11, MON1A, PPME1, GRK6, NAA40, HIKESHI, PCLAF, DEPDC7, HSF2, C5orf34, CCDC85C

Low expression (99):
HMGN2, HMGN3, H1-4, F8, NKAPD1, PEX7, TMEM263, FAU, H1-2, RPL19, HMGN1, HMGA1, RPL29, UPF3A, RCAN3, H1-5, RPL18, SRRM1, H1-0, HMGA2, GPATCH4, TAF3, LLPH, RPS26, RPL35,
RPL6, PPP1R15A, KNOP1, RRBP1, SERPINE1, RETREG1, RRP1, RPL34, CCDC71L, AP3D1, MRPL35, PPARD, H1-3, SURF6, RSL1D1, SCAF1, SNRNP70, SERBP1, SREK1, DNAH12, NIN, RPL32, XPC, NKAP, ARL6IP4,
POLR1G, LYAR, NUCKS1, RPL4, FHIT, SRSF11, MSRB2, MDC1, EIF5B, TTF1, RPL28, TCOF1, PRPF38B, HMGN4, CHTOP, RPL13A, C19orf53, RPL36, MYBBP1A, ZCCHC17, CKAP2L, MRPL34, CTDSPL2, PCBD1, IGFBP3,
DDX18, ABCF1, ZC3H4, MACROH2A2, SRRM2, NOP53, PPIG, ITPR2, RBBP6, MXRA7, CIRSR, RPL7A, SLC44A2, ADIRF, ZRSR2, TMOD2, NRP1, FTSJ3, RPL13, PLAU, PNISR, PNN, H4C1, GPATCH8

Link: https://pubchem.ncbi.nlm.nih.gov/compound/2360837
